H2BC12L
Homo sapiens, CM4AI KOLF21J CRISPRi Gene Perturbation Atlas, Harmonizome

Up-regulated genes (232):
ZNF429, TRIM15, LUZP4, ZFP92, STRADB, TOMT, PPP1R3G, ACTL10, ERAS, DQX1, CHRND, IRAG2, CCDC92, DDX4, WDR35, SCRG1, SNX12, CHD4, CEP295NL, MEIS2, DNAH8, COPZ2, TMEM132D, FRK, DGAT2L6,
LOC102724877, RNASE9, TNFRSF14, CNIH4, EMCN, REELD1, KIF20B, ZSCAN5B, CYBB, CR1, TMIGD2, YPEL1, GNG8, SLCO1C1, MED19, KLB, RMP24, GPRC5A, XYLT1, RNF222, RFPL2, ATG9B, LITAFD, ERAP2, INTS8,
VAV1, ANKK1, APOC2, KLRG2, PRKG1, EMC7, OPN4, ITSN1, MAGEA12, RP1, FARSA, S100A1, FOXS1, TBX20, DND1, FAIM2, KLHL4, TNIP1, CFAP47, ILDR2, LMBR1L, STMND1, WDR76, CIMIP5, LRIT3,
MRPL13, OR9H1, CCDC38, ABCA9, BATF, OR56A4, ICAM2, ATF7, GDNF, FRG2C, PENK, SPHK1, CA5A, GATA2, ATF5, PDE1B, SLC10A6, SERPINA5, KLF4, MMP20, BNC1, CGB1, PCDHGB7, BDKRB2, ORC5,
POP1, LOC124906010, KIFBP, CCDC154, APAF1, SEPTIN12, APPL2, FAM163A, SIGLEC15, NIM1K, SLC37A1, TBC1D10C, ZMYND15, TRIM50, SMIM45, ELFN2, PSD2, GPR141, PRR23C, HSPA8, NCF1, DMKN, NPHS2, UGT2B7, DIMT1,
COX4I2, GOLGA8Q, NPIPB2, SLC39A5, ANKRD34B, DIPK1A, SLX9, GLYATL1B, SALL4, TMA7B, ADGRD1, OR1C1, ADGB, CLEC4C, MGAM, KANK4, SCTR, MLC1, CCDC70, SLITRK1, DEPP1, ALDOB, ARFRP1, PAIP1, CYP26B1,
CABP4, AQP7, RAB7B, PPP1R12A, SLC22A13, MAN1A1, TAS2R39, MEIG1, EFCC1, LMNTD2, PRSS33, PLRG1, ARPC4, PTPRH, ZNF175, PCDHGC3, TTC16, DBF4B, TMEM121B, ERVV-2, PDZD9, ALX3, TXNDC8, HEPHL1, HK3,
KCNJ11, PLSCR5, MS4A6E, TRAF3IP3, MCRIP1, PRR35, ISL1, ANXA13, SCT, CPO, SLC34A3, THEM5, SLC9B2, TMEM275, R3HDML, DNASE1L3, SPDYE11, OPRL1, KCNJ9, FOXP3, OR2T8, NPIPA3, KHDC3L, FNDC7, BTG4,
RNF183, UBQLNL, ZNF599, SNAI2, ZC2HC1A, KCNK3, HUWE1, ADAM8, SERTM2, ISLR, ZC2HC1B, NHLRC4, SRGN, DOK7, TPTE, NYX, GOLGA6A, CDH22, ASTL, INSC, TRIT1, MESP1, ZNF99, ADAP1, HELZ,
SLC7A4, SMIM43, ISM2, BOLA2, TMEM88, CTAGE1, CHRNA10
